CRCGN015_MCF10A.TP53.M_24H:M14
Homo sapiens, Harmonizome dataset Carcinogenome Chemical Perturbation Carcinogenicity Signatures

1,2-dichloroethane 32.27 um perturbation at 24 h in MCF10A.TP53.M (Carcinogenome)

Set type: small molecule perturbation
Association: gene-small molecule perturbation associations by differential expression of gene following small molecule perturbation
Measurement: gene expression by L1000 assay

Increased expression (15):
- ANO10 (anoctamin 10)
- POLD4 (DNA polymerase delta 4, accessory subunit)
- RAB11FIP2 (RAB11 family interacting protein 2)
- WIF1 (Wnt inhibitory factor 1)
- GATA2 (GATA binding protein 2)
- DENND2D (DENN domain containing 2D)
- TOMM34 (translocase of outer mitochondrial membrane 34)
- ABL1 (ABL proto-oncogene 1, non-receptor tyrosine kinase)
- PSMD10 (proteasome 26S subunit, non-ATPase 10)
- TBC1D31 (TBC1 domain family member 31)
- NFATC3 (nuclear factor of activated T cells 3)
- KLHL21 (kelch like family member 21)
- ATP5PO (ATP synthase peripheral stalk subunit OSCP)
- ZMYND11 (zinc finger MYND-type containing 11)
- CNRIP1 (cannabinoid receptor interacting protein 1)

Decreased expression (16):
LAP3, HMG20B, CDKN1B, RNF167, PSIP1, PSRC1, G3BP1, TOR1A, ELAC2, HOXA5, CMTR1, MED28, IRF2, COTL1, MT1X, ZMYM2
